# Facilitates Young Old Muscle GSE78147 1

Organism: Mus musculus
Source: Enrichr library RNAseq Automatic GEO Signatures Mouse
Set type: genes differentially expressed between conditions of a GEO RNA-seq study

Up-regulated or higher (250):
Cited2, Rfx5, Arhgap32, Pcdhga10, Isoc1, Maf, Bnip3l, Amer1, Txnip, Zfp395, Rassf9, Ky, Fam161a, Klhl22, Galnt17, 5031439G07Rik, Rps3a1, Rnase13, Tafa5, Stk11ip, Kcnc3, Ostf1, Ttc7, Fbxl4, Asb2,
Nkain1, H2-Q6, Gprc5c, Asb14, Hba-a2, Tada2a, Igfbp5, Ccl19, Zfp949, Slc6a2, Cfap36, Hbb-bt, Gstp2, Maoa, Nhs, Tigar, Sack1g, Aebp1, Gtf2e1, Kazald1, Hdac4, Pla2g5, Ypel1, Nacc2, Wnk3,
Snx13, Actr3b, Slc60a1, Gdf11, Tnfaip3, Ifi203, Gdf1, Ca11, Napb, Lypd6, Hamp2, Mycn, Otub2, Selenos, Samd10, Usf2-ps1, Ccn1, Celf2, Ttc33, Nek7, Simc1, Rcor2, Hsf4, Myl4, Dagla,
Igtp, Dynll2, Asb15, Nfkbib, Ypel2, Asb10, Hbb-bs, Cln6, Casp12, Cpeb2, Bltp1, Atp8a1, Egr1, Ier2, Wnt5b, Ubc, Gypc, Cirbp, Anln, Cldn5, Trp63, Ccdc85c, Idh2, Wnt4, Nmt2,
H60b, Pnrc1, Rps6kc1, Kcnj2, Fam13c, Nr1d1, Them6, Uri1, Chd7, Fam110b, Nme4, Pdzrn3, Gm26965, Sorbs2, Oga, Gpi-ps, Hhex, Zfp433, Dyrk2, Crebrf, Amd1, Fmnl2, Cmtm7, Baiap2l2, Mical2,
Dgat2l6, Gng7, Xylt1, Vldlr, Uaca, Bmal1, Ddx59, Ctps1, Vgll4, Armc5, Vwa5a, Gstm2, Itgb5, C130074G19Rik, Slc26a11, Hpgd, Scnm1, Zfp839, Pex7, B3galnt2, Sdk1, RP23-179K7.3, Tmem132b, Fez1, Ate1,
Mapre3, Lsmem1, Maob, Rasa4, Map7, Hook1, Ankrd13b, Nqo1, Bcl2, Zfp68, Ces1d, Cdh4, Tpx2, Dhdh, Fbxo40, Atp8b5, Phf21a, Adi1, Mast4, Celsr2, Cbfa2t2, Nek5, Tdrkh, Tbl1xr1, Zfp956,
Gpr155, Mllt11, Pgcka1, Chmp1b2, Zfp871, Cd55, Fam241b, Cst6, Pla2g7, Zkscan3, Ifit3b, Bmi1, Tmco4, Slc68a1, Tcea1-ps1, Sec14l5, Lrat, Has3, Eeig1, Kctd9, H2-Q7, Sfxn2, Copz2, Hlx, Gm28438,
Rdm1, Prxl2a, Akap11, Veph1, Amigo1, Gm8707, Chd2, Camk2b, Pim1, Ptger4, Adam19, Cpeb1, Nr6a1, Six5, Cdv3, Tbc1d16, Tmem140, Slc26a6, Ociad2, Ighd, Exoc7, Mib1, Prkce, Abtb3, Naa40,
Epop, St3gal6, Itpr1, Dhx32, Il4i1, Klhdc1, Gstm1, Snapc1, Cbfb, Aldh1l1, Fundc1, Egr3, Dennd2c, Myoc, Blzf1, Snx5, Ric3, Nphp1, Dtnbp1, Plekhb1, Sil1, Hpn, F830016B08Rik, Dync2i1, Slc4a10

Down-regulated or lower (250):
2310002L09Rik, 6430571L13Rik, Abcd1, Abhd18, Ace, Actn2, Adamts20, Adamts8, Adamts9, Adamtsl4, Adcy6, Adgrf5, Adgrg1, Adora2b, Agap2, Agfg2, Ahnak, AI607873, Alpl, Angptl7, Anks1, Aopep, App, Armcx4, Arpp21,
Arrdc2, Arrdc3, Atoh8, B4galt1, B4galt4, Bcat1, Bcl2l1, Bmp1, Ca14, Cacna2d4, Camta1, Capn6, Capza1-ps1, Ccl21f, Ccnd3, Cdc42ep4, Cebpb, Cep85l, Cfap74, Chid1, Chrna9, Chst3, Cish, Ckmt2, Col11a1,
Col1a1, Col1a2, Col4a1, Cox7a1, Cpm, Cttnbp2nl, Cyb561, Cyb5b, Dennd3, Dok7, Gpt, Dusp7, Dynlt1b, Eid1, Eln, Enho, Entpd1, Eps8l1, Erbb3, Ercc5, Erfe, Erf, Evc, Fam107b, Fgfr3,
Fhip2a, Fhl1, Fibin, Fkbp5, Flnc, Flt1, Fmo2, Foxo1, Frat2, Fzd4, Gabrr2, Gadd45g, Glul, Gm10108, Gm14403, Gm15833, Gm4366, Gm5537, Gm5898, Gm6969, Gm8615, Gm9726, Golm1, Gpx8, Gramd1b,
H2af-ps2, Hbegf, Hecw2, Helz2, Hhipl1, Hspb6, Idh1, Ifi204, Igf2bp2, Il15ra, Il6ra, Inha, Inpp5j, Ip6k3, Itm2a, Jak2, Jdp2, Kcna5, Klhdc3, Klhl2, Lamr1-ps1, Lancl3, Lfng, Lipa, Lmod3,
Loxl2, Lpin2, Lpin3, Lrg1, Lrrc8a, Lrrc8b, Lrrc8c, Ly6a, Ly6c1, Ly6c2, Ly6e, Mafk, Malt1, Map1lc3a, Map2k3, Map3k6, Max, Mcf2l, Mcm6, Mdga1, Me2, Med26, Mettl21e, Mid1ip1, Mlf1,
Mlxipl, Mn1, Mrpl47, Myh8, Myo1b, Naa10, Nfil3, Ngp, Nhsl2, Nmb, Noct, Nrip1, Nudt18, Or51e2, Ostc, P2ry2, Pakap, Papln, Paqr4, Pde10a, Pdha1, Pdxk, Per2, Pgap4, Picalm,
Pik3c2a, Pitx3, Plin3, Plxna2, Postn, Ppihl, Ppp1r21, Prg4, Prima1, Prnp, Prodh, Psenen-ps, Pten, Ptprb, Ptprf, Ptx3, Pmp22, Pyurf, Retnlg, Rhoj, Rin3, Rom1, Rpl23a-ps3, Rpl30-ps10, Rps26-ps1,
Rps3a2, Rps3a3, S100a10, S100a8, S100a9, Sbk2, Schip1, Selenbp2, Sema7a, Aig1, Skil, Gda, Slc25a25, Slc25a5, Slc30a2, Slc43a3, Slc47a1, Slc4a8, Slc7a8, Sox17, Sparc, Spock2, Spsb1, Sptan1, Sv2a,
Tcaf1, Thrsp, Timp4, Tinagl1, Tlr5, Tm6sf1, Tmem178b, Tmem229b, Tmem52, Tob2, Togaram2, Tpra1, Tsc22d3, Ube2t, Uhrf1, Usp2, Usp28, Utp18, Vtcn1, Wif1, Wnt5a, Ybx2, Zfp612, Zfp691, Zim1

Study: GSE78147
